Organism: Homo sapiens
Source: Harmonizome dataset NIBR DRUG-seq U2OS MoA Box Gene Expression Profiles
Set type: drug perturbation
Association: gene-drug perturbation associations by differential expression of gene following drug perturbation
Measurement: gene expression by RNA-seq

Increased expression (70):
- C19orf33 (chromosome 19 open reading frame 33)
- MYL2 (myosin light chain 2)
- RPS28 (ribosomal protein S28)
- GNAS (GNAS complex locus)
- HSPB1 (heat shock protein family B (small) member 1)
- PHPT1 (phosphohistidine phosphatase 1)
- YIF1B (Yip1 interacting factor homolog B, membrane trafficking protein)
- ELOB (elongin B)
- HDAC5 (histone deacetylase 5)
- MZT2A (mitotic spindle organizing protein 2A)
- GUK1 (guanylate kinase 1)
- RPS15 (ribosomal protein S15)
- CRYAB (crystallin alpha B)
- MVP (major vault protein)
- RPL18A (ribosomal protein L18a)
- AMPD2 (adenosine monophosphate deaminase 2)
- CISD1 (CDGSH iron sulfur domain 1)
- HRNR (hornerin)
- SSR4 (signal sequence receptor subunit 4)
- LMNA (lamin A/C)
- KRT17 (keratin 17)
- RPL28 (ribosomal protein L28)
- CCNI (cyclin I)
- TMEM160 (transmembrane protein 160)
- RPS9 (ribosomal protein S9)
- RABAC1 (Rab acceptor 1)
- RPS19 (ribosomal protein S19)
- SELENOM (selenoprotein M)
- RPS5 (ribosomal protein S5)
- TNNI3 (troponin I3, cardiac type)
- VPS28 (VPS28 subunit of ESCRT-I)
- FES (FES proto-oncogene, tyrosine kinase)
- SCAND1 (SCAN domain containing 1)
- MZT2B (mitotic spindle organizing protein 2B)
- NT5C (5', 3'-nucleotidase, cytosolic)
- CD63 (CD63 molecule)
- COX8A (cytochrome c oxidase subunit 8A)
- CUEDC1 (CUE domain containing 1)
- RSL1D1 (ribosomal L1 domain containing 1)
- LGALS1 (galectin 1)
- RPL18 (ribosomal protein L18)
- TIMP2 (TIMP metallopeptidase inhibitor 2)
- ARL2 (ARF like GTPase 2)
- NDUFA3 (NADH:ubiquinone oxidoreductase subunit A3)
- CARHSP1 (calcium regulated heat stable protein 1)
- C1orf198 (chromosome 1 open reading frame 198)
- IFITM2 (interferon induced transmembrane protein 2)
- TIMP1 (TIMP metallopeptidase inhibitor 1)
- DPM3 (dolichyl-phosphate mannosyltransferase subunit 3, regulatory)
- PPIB (peptidylprolyl isomerase B)
- BLOC1S1 (biogenesis of lysosomal organelles complex 1 subunit 1)
- RHOC (ras homolog family member C)
- GPAA1 (glycosylphosphatidylinositol anchor attachment 1)
- MFGE8 (milk fat globule EGF and factor V/VIII domain containing)
- KRT18 (keratin 18)
- RPL35 (ribosomal protein L35)
- CDC20 (cell division cycle 20)
- C12orf57 (chromosome 12 open reading frame 57)
- SERF2 (small EDRK-rich factor 2)
- YIF1A (Yip1 interacting factor homolog A, membrane trafficking protein)
- FAU (FAU ubiquitin like and ribosomal protein S30 fusion)
- BCAR1 (BCAR1 scaffold protein, Cas family member)
- CUTA (cutA divalent cation tolerance homolog)
- A1BG (alpha-1-B glycoprotein)
- ATP6V0B (ATPase H+ transporting V0 subunit b)
- TSPO (translocator protein)
- HMG20B (high mobility group 20B)
- NDUFA11 (NADH:ubiquinone oxidoreductase subunit A11)
- FAAP20 (FA core complex associated protein 20)
- PRAF2 (PRA1 domain family member 2)

Decreased expression (23):
SUMO2, DPEP2, HNRNPAB, CAPN2, TPM1, CYTL1, MTHFD2, USP30, SMIM7, TOMM5, DDX5, TARDBP, MRTFB, CCT6A, NEFL, PPA1, HNRNPA2B1, DNAJC5, SERAC1, VDAC2, TOP2A, MYO5A, CYCS

Gene list: CB-73-HZ47_1uM
Dose=1uM, Morpholine-4-carboxylic acid {1-[(benzyloxymethyl-cyano-methyl)-carbamoyl]-3,3-dimethyl-butyl}-amide, Cathepsin S Inhibitors targeting CTSS (Novartis, 11058796)
Link: https://pubchem.ncbi.nlm.nih.gov/compound/11058796
